# CPC013 VCAP 6H-trichostatin a-10.0

Organism: Homo sapiens
Source: Enrichr library LINCS L1000 Chem Pert
Set type: genes differentially expressed after treatment with a drug or compound
Resource: https://clue.io/

Up-regulated or higher (87):
AAK1 AASS ABCA5 ABCA6 ABCC8 ACRV1 ADH5 AHCYL2 AKR1A1 AKR1C3 ALAS1 ALDOB ANKRA2 APBA1 APIP APOE ARF3 ARHGAP28 ARID1A ASIC2 ATP6V0E1 AURKA BAX BEST2 BFSP2
C10orf95 C11orf71 C1orf35 C1QA C1QB CA12 CA5BP1 CACNA1D CAPRIN2 CCDC144A CCDC59 CCNA1 CCR1 CCR3 CD44 CDK1 CDKN2A CHMP6 CLDN18 COL11A2 COL18A1 CORIN CORO1A CPN2 DCLK1
DDX52 DMTN DSG2 EPS8L1 GADD45A GDF10 GHR GNAI3 GNAQ GOLGA1 HSPH1 IGHM KIF15 LEPR MAP3K4 MELK MTERF3 NOP16 NOTCH1 NRG1 NUBP2 P4HTM PLS1 PPIL2 PRCP
PTPN21 PTPRC RETREG2 SLC37A4 SPAG7 STUM TEDC2 TMEM97 USP22 WASHC3 ZNF586 ZNF862

Down-regulated or lower (77):
CYP2A7P1, ILRUN, ADD3, JCHAIN, B4GALT7, SHB, FERMT2, SIKE1, ARHGAP25, COLGALT2, GPR161, PLXNA1, ZPBP, PLSCR2, BECN1, SMNDC1, CNN3, PPFIBP2, MTCL1, ARHGAP44, AGK, DNAH17, C1orf56, HRH3, RFX5,
KLF9, IGF2R, AKT1, DTX3, GPR137, SSTR3, RAB3GAP1, MTDH, DNAJC4, HILPDA, HUS1, MYO1F, ACTR5, CAMSAP1, MOG, P2RY13, RPL18, TM2D3, NAV2, ATP2A3, ASGR1, PDE4DIP, PRKCI, GRB10, IGFALS,
CASP3, IL21R, DHRS2, PHC1, SLC29A1, EID1, ACSL5, AURKA, ACVR1, RECK, ARID4B, ZRSR2, PRDX6, TUBB6, NUS1P3, TRAPPC6A, NUP93, METRN, COA1, ATP8B2, IL17RC, ATP2C1, MFNG, DPYD, DMAC2L,
LYRM1, ATXN1
